Gene list: BI 2536
Species: Homo sapiens
Database: Enrichr library Proteomics Drug Atlas 2023
Set type: proteins whose abundance changes after treatment with a compound
Resource: https://www.nature.com/articles/s41587-022-01539-0

Up-regulated or higher (149):
KIF2C, HELZ2, GAS2L3, ABCB4, SGMS2, MLLT3, ZFYVE1, MFGE8, BUB1, FGFR1, ABHD2, CENPF, NDFIP1, ASPM, CDCA3, EFNB2, CA8, MAP1LC3B2, UNC5B, DGCR2, PNPLA2, SLC25A1, MAP2, SGSH, DHRS2,
FDFT1, LAPTM4A, ZCCHC24, APLF, RETSAT, SDCBP, MVD, ANLN, APOB, UBE2S, IFNGR1, DAAM1, JAK3, ABHD3, CDCA8, LSS, DGAT1, SC5D, PPP1R13B, NDFIP2, ITM2B, INCENP, PLD3, CLU, TMEM64,
LDLR, CTSV, PLEKHB2, CDC20, RTN4R, CCNDBP1, TNFRSF12A, CLK1, SGO2, NBR1, ADCK5, SNX29, FASN, CDKN1A, RNF149, GTSE1, SGO1, CDCA2, TRIM36, FGFR4, KPNA2, CASTOR2, KIF11, SMTN, DLGAP5,
MICA, GINM1, MYORG, THEMIS2, SQLE, TNFSF9, BAIAP3, TACC3, SACK1D, BIRC5, PEG10, AURKB, TSPAN3, CKAP2L, FAT3, TPX2, RELT, SORBS1, AP1S2, AURKA, HMGCR, AZGP1, SLFN5, SCD, HMGCS1,
GLUL, TPRN, MSMO1, PRC1, ITM2C, SLC49A4, TROAP, NKD2, MTHFR, TPPP, STK17B, CCNB1, SLC30A3, NEU1, CKAP2, APLP2, GCH1, IDI1, CLIC3, FAM234A, STARD4, DCXR, ABCB1, TAX1BP1, CCNB2,
TST, TMEM59, TNFRSF10D, LRCH4, MAPK8IP3, KIF20A, ZER1, PTTG1IP, LPIN1, APOE, TNFRSF10B, PCSK9, SLC9A1, SPDL1, NCOA4, BCORL1, ACSS2, MVK, HMMR, TUFT1, NUSAP1, TK1, UGCG, EPPK1

Down-regulated or lower (147):
PHC1, FAM204A, ADGRG1, HOXA7, CC2D2A, EGR1, RBM47, MMP14, KIFC3, HELLS, RHOBTB3, ESCO2, RARA, SLC16A6, ZNF768, FOSL1, HOXB7, WDR76, TCF12, WSB2, ZBTB4, MYBL2, NR1D1, DUSP4, ZNF580,
ZFP64, CCDC59, MAZ, PHLDA1, ZNF749, HOXB4, KSR2, BORA, ZNF395, EREG, KMT2B, RAD51AP1, SINHCAF, MACC1, UNG, PHF19, CFAP97, ZFHX3, ESRP1, MROH6, PPRC1, SEMA6B, TNS4, CBX6, NRP1,
RAB3IL1, GPANK1, HS6ST2, MCM10, ARHGAP44, PDE4A, KLK7, MTSS2, FUCA2, MLPH, TRIP6, JADE2, RAP1GAP, WEE1, SYDE1, NPHP3, NAV3, PLIN2, ZNF428, MMACHC, SOCS6, SHLD2, TRAF5, LRFN1, ZNF770,
RIBC2, OTX1, ELF3, TRIB3, KRTCAP3, DUSP9, IVNS1ABP, ZNF507, PLAU, GRHL2, HS3ST1, TCF3, TCF7, SYTL3, NTHL1, ZFP1, SEMA4G, ZIC5, UBXN8, HOXB8, CLN5, L3MBTL3, RGPD8, ZNF444, CCNE2,
ERRFI1, CDCA7, AKAP12, F3, CASP4, RCHY1, IER5L, PDE4B, TNS2, CYP24A1, ZNF22, NR1D2, CXXC5, ZHX2, FGFBP1, HES1, KCTD15, CEMIP, ZUP1, AEN, WNT10B, N4BP2L2, NKX2-8, TXNDC15, MT1F,
PLEKHN1, TFPI, SAMD12, IL27RA, DHRS3, PLEK2, TRIB1, SEMA3A, ZFP36L1, IRS1, GPAT2, TSKU, SCNN1A, TFAP4, E2F8, METAP1D, PALM, NHSL3, IFIT1, ALKBH4, TPD52L1, TRIM15
